Organism: Homo sapiens
Source: Enrichr library Sciplex Drug Perturbation Signatures 2025
Set type: genes differentially expressed after treatment with a drug or compound
Resource: https://jaspar.elixir.no/

Up-regulated or higher (498):
SLC12A9, USP24, ZNF609, GULP1, ACSM3, VMP1, MPG, SDHC, PIGU, HBA2, TMEM164, ALPK1, RABL6, CUL4A, ANK1, MED13L, WRN, UBE3C, KDM4C, SUMF1, ZUP1, SCMH1, TOP2B, FAM184A, TOM1L1,
OAT, IPO11, ASCC1, GLYR1, MED25, FBXL17, PTBP2, NFATC2, ANKRD28, FNBP1L, MYH10, PIP5K1B, TANK, HIBADH, MYO18A, SPTA1, DOCK9, PDE3B, TSPAN5, CPPED1, CPEB1, TANGO2, SMIM44, MFSD2B, ELL2,
APTX, ARID2, ARHGAP35, CTPS2, NPRL3, WAPL, CA8, VPS13C, LIN54, SLC30A10, PHF21A, CPSF3, MAPK8IP3, PRPSAP1, CHD6, DCAF6, AGO4, PRIM2, TAPT1, KEL, GAPVD1, CDC27, MRTFB, KCNT2, SLC25A21,
SPECC1, RASGEF1B, TEX9, ARHGEF12, SNX14, RAB2A, PSPH, PPM1F, PPP1R12B, CHPT1, STIM2, GOLM2, RNF215, EPB41, ABCC1, GKAP1, TMEM267, BICRAL, RPL32, FOXO3, TRIM33, RCL1, TENM1, RHAG, PSMD5,
RORA, PAXIP1, ZNF791, KEAP1, VPS13B, KSR1, FLVCR1, CLASP1, BPTF, FOXP1, GLYAT, DDHD1, PIK3CA, HBZ, LTBP1, UBR1, STAG2, GDA, PPP1R21, APOLD1, NEBL, ARID4B, SLC2A13, LCORL, TOP1,
GALM, PABPC1, DHTKD1, LRRFIP2, ZEB2, ZNF33B, PICALM, EEIG2, TMEM44, AFF1, SCAI, TFF1, MICU1, R3HDM2, IL1R1, CHFR, UBE2B, RAB5A, MEIS2, BTRC, CPED1, BLVRB, ADD2, EPHB4, SGMS1,
SYDE2, ATP6V1C1, SIK3, TDRD3, DDX17, MTHFR, PTH2R, BCAP29, SFPQ, MANBA, CTSB, SYNRG, JAK2, ZHX3, MAPKAPK2, TBC1D5, NEDD4, NCOA1, VWDE, FOXN3, CDK17, NSMCE2, MAD1L1, ST3GAL2, CLEC16A,
BMPR2, RPS6KC1, PPP2R2D, RPS9, ATXN2, TMOD1, PSMD4, OSBPL6, ZC3HAV1, TALDO1, VPS13D, TMEM245, METTL25B, GPHRA, GALNT10, DENND4A, SLC4A1, FAM222B, PPP1R12A, HERC4, PACS1, GYPE, HMCES, MARK3, PIK3C2A,
KIAA0319L, TAF4, RSRP1, STK17A, CALN1, CPOX, MICAL3, TAB2, NSMAF, HS2ST1, MPPE1, DNAJC6, AFDN, ROBO2, DENND1B, UBE2E3, FLOT2, LCOR, PBRM1, PPP6R3, RBM20, HBG2, SNX4, PEAK1, ZFPM2,
ATP6V0A1, CYTH1, HERC2, PPP3CB, ATF7IP2, MORF4L1, LUC7L3, SKAP2, CAPZA2, CAB39, PSMG2, HBG1, RB1, ABHD5, CR1L, UBXN4, MTMR3, POLK, REEP3, UBR5, TMEM14C, USP34, HBE1, SPG11, NUSAP1,
RABGAP1L, XRRA1, UIMC1, DGLUCY, HECTD4, VPS35L, CPQ, SMARCA4, ASIC4, LARP1, TUBD1, ZDHHC14, ZNF431, MKLN1, KIAA0232, ICA1, STK24, NPLOC4, HAT1, ATM, KDM2A, DSTYK, USP9X, USP15, PHKB,
SLC22A4, ELOF1, SPOP, SLC25A37, ILRUN, TMEM135, PCNT, SLC12A6, MOV10, ATP11A, BSG, SIRT1, SP140L, USP33, ANO10, NRDC, FRMD4A, TFR2, ERMAP, ATRN, HBA1, KIAA1328, TESC, IP6K1, NSUN4,
CSNK2A2, WDHD1, SLC22A23, KANSL1, ZER1, RBM10, POGZ, PIP4K2A, ARMC8, AGAP1, ESPN, ZNF652, RTN3, MGST3, MTPN, NSD3, INTS8, HS3ST3A1, ATP1B3, SEPTIN6, ZBTB35, INPP4A, UBE4B, CD58, PCSK7,
ASAH1, GALK2, ACAP2, RNF115, SNAP29, DCAF12, GYPB, CDC42BPA, EZH1, DYM, CLCN3, ALS2, KMT5A, LPIN2, SLC39A8, MED13, ZCCHC7, INTS6L, NPL, NFAT5, ANKIB1, SH3GL3, ATXN3, BAZ1A, KLHL22,
NCOA6, NDC80, TTC3, TOP6BL, PPM1H, SPTB, TOM1L2, RNF19A, MFHAS1, CNNM2, CLTCL1, RHOT1, MYL4, DENND4C, EIF2AK1, KIF24, UGCG, VPS45, MINK1, FAM117A, KMT2A, WASL, SMAD2, PCDH9, SSBP3,
WDR7, TAOK3, UBR3, ASAP1, HDAC5, RAPGEF2, PCMT1, PCM1, EEF2K, TUT4, ABCB10, BPNT1, ST8SIA6, UBXN2A, ZNF638, SFMBT2, DDI2, CCND3, BRAF, CREBBP, CUL5, MIGA2, NNT, TTC17, RELN,
PLEKHM2, NAA35, ATXN7L1, TET1, SLC44A5, INVS, TUSC3, SUCLG2, ADNP, TRPS1, SLC25A12, EGFL8, RHCE, VPS53, FADS2, RNF214, ADD1, KPNA6, CHST11, JARID2, GYPC, ASCC2, VCF1, IQGAP2, TNRC6B,
PAN3, MMAB, FRYL, NSD2, UBQLN1, QTMAN, PLD3, DMD, ASCC3, ZMYND8, SEC22C, ITFG1, NEK1, LYL1, SRSF4, GABRG3, OGG1, TMEM131L, RNF168, MBTD1, RNF138, LGR4, SPPL2A, UBE2R2, MYO18B,
DYNC1I2, SREBF2, FAM193A, ENSA, NIPAL3, H3C4, TOR1AIP1, PLA2G12A, EFL1, FAXDC2, ABCC4, KDM6A, CTDSPL, ATOSA, MACO1, DMXL1, FYN, ARHGAP24, SHLD1, RBM33, MOB1B, ELOVL6, STAM, ACYP2, TRPM7,
WIPF3, ABO, SSH2, CEP192, KAT2B, YPEL1, NEK7, TPGS2, TMOD3, SNX2, SETD2, ARVCF, AGPAT4, ALAS2, PCMTD1, RHD, BCAS3, FBXL20, DAG1, LMO2, GAB3, CRPPA, RBM39

Down-regulated or lower (498):
AAK1, AARS1, ABL2, ACACA, ACBD6, ACSL3, ACTG1, ACTN4, ADAM17, ADAMTS14, ADAMTS3, ADGRB3, ADGRE5, ADGRV1, ADIPOR2, AFG2A, AGO1, AGO3, AGPAT5, AIG1, AK1, AK2, AKIRIN1, ALDH1A2, ANAPC5,
ANK3, ANKRD11, ANKRD17, AP3B1, ARHGAP21, ARHGAP6, ARL15, ASPH, ASPM, ATP2A3, B2M, B3GALNT2, BACH2, BAZ1B, BCAT1, BCL2L1, BCOR, BDP1, BHLHE40, BIRC6, BLTP2, BMP2K, BMS1, BRCA1, BRD4,
CALR, CAMTA1, CANX, CAPNS1, CAPZA1, CARD11, CBFA2T3, CBFB, CBL, CCDC57, CCDC91, CCM2, CCNY, CCT3, CDKAL1, CENPF, CENPP, CEP152, CEP85, CERS6, CFAP161, CFH, CHCHD3, CHD4, CHD7,
CKAP5, CLIC1, CLIP1, CLIP2, CLNS1A, CLPTM1, CMBL, CMIP, CMSS1, CNKSR3, CNTNAP2, COMMD10, COMT, CORO1C, CRADD, CREB5, CSDE1, CTPS1, CTSC, CYRIB, DAPK1, DCAF1, DCHS2, DCP2, DDX10,
DDX39B, DDX56, DHCR24, DHX30, DIAPH1, DIDO1, DIP2B, DKC1, DMXL2, DNAJC5, DNM2, DOCK2, DROSHA, DYNC1H1, E2F3, ECE1, ECI1, ECPAS, EEF2, EGLN1, EHMT1, EIF2B3, EIF2S3, EIF3A, EIF3H,
EIF3I, EIF3M, EIF4B, EIF4G1, EIF4G3, EIF5B, EMC3, ENO1, ESRRB, ESYT1, ETNK1, ETV6, EXOC6, EYA3, FAF1, FAM13A, FAM171A1, FANCD2, FARS2, FBXL13, FBXO17, FDFT1, FKBP5, FLNA, FNBP1,
FNBP4, FNDC3B, FOSL1, FOXJ3, FTL, FUT8, GAB2, GABRE, GALNT1, GAN, GANAB, GAPDH, GBE1, GDNF, GLG1, GLO1, GLUL, GNB1, GNPDA1, GOLGB1, GON4L, GPATCH4, GPC5, GRAP2, GRB10,
GSE1, GSPT1, GTF2H1, GTF2IRD1, H4C8, HEATR1, HECTD1, HM13, HMBOX1, HMGA1, HNRNPA3, HNRNPR, HNRNPU, HNRNPUL1, HP1BP3, HSP90AA1, HSP90AB1, HSP90B1, HSPA5, HSPA9, IARS1, ILF3, IMMP2L, INSIG1, INTS6,
IPO7, IQGAP1, IREB2, ITPR1, KCNQ5, KCTD20, KDM5B, KHSRP, KIF11, KIF13A, KIF2A, KIF4A, KLHDC10, KNL1, KPNB1, KRT8, LAPTM4B, LARS1, LBR, LDHA, LDLR, LIMS1, LMAN1, LOC112694756, LONP1,
LRIF1, LRP12, LRP8, LRPPRC, LRRC61, LRRC8B, LSM14A, LUZP1, LYN, MACF1, MAN1A2, MAP1B, MAP2K1, MAP4, MAP4K4, MAP7, MBNL1, MBNL2, MDN1, MED12, MED15, MEF2C, METTL16, MGAT5, MIA3,
MINDY2, MKI67, MLLT10, MMP12, MORF4L2, MPZL1, MRPS18B, MSN, MTDH, MTHFD1L, MUSK, MYADM, MYB, MYCBP2, MYO3B, NAA25, NAE1, NAP1L1, NCAM2, NFATC3, NFIA, NGLY1, NIBAN1, NLK, NMT1,
NMU, NOL10, NOP58, NPEPPS, NPM1, NQO2, NR2F2, NR6A1, NUCKS1, NUDC, NUP153, NVL, OSBPL3, OSBPL9, P2RX1, P4HA1, P4HB, PA2G4, PAICS, PARD3B, PCED1B, PDCD11, PDE8A, PDIA3, PDIA4,
PDIA6, PDLIM5, PELI1, PHB1, PHF19, PHGDH, PIF1, PIK3CB, PKM, PKP4, PLCL1, PLEC, PLIN3, POLR1A, POLR3G, POTEF, PPIB, PPP1R9B, PPP2R5C, PRAME, PRKCA, PRKCB, PRKDC, PRPF40A, PRPF8,
PRR11, PRRC2C, PSMB1, PSMD8, PSME4, PTGES2, PTK2B, PTP4A2, PTPN1, PTPN7, PTPRC, PTPRS, RAB10, RAB11FIP1, RABEP2, RAD17, RAP1B, RBL1, RBM15, RBM3, RBMX, RCC1, RCOR1, RCSD1, RERE,
RFWD3, RFX2, RHBDD2, RHEB, RHOA, RHOBTB3, RHOH, RNASE3, RNF213, RNF217, RNF24, RNF4, RPL19, RPL23A, RPL27A, RPL35A, RPL4, RPL5, RPL7L1, RPN2, RPS18, RPS6, RPS6KA3, RPS8, RRBP1,
RRM1, RTN4, RYBP, SACK1A, SAMD4A, SAMSN1, SCARB1, SCD, SCFD2, SCG3, SCN9A, SEC31A, SEC63, SEMA3A, SEMA4B, SENP1, SENP6, SEPTIN9, SERBP1, SET, SETD5, SETX, SF3A3, SFTPA2, SH2B3,
SHPRH, SLC1A5, SLC2A3, SLC38A1, SLC38A2, SLC39A11, SLC6A6, SLC7A1, SLC7A11, SLTM, SMAP2, SMC4, SMURF2, SMYD3, SNAP23, SNRPD2, SON, SORCS1, SORT1, SPRED1, SPRED2, SPTBN1, SRMS, SRRM1, SRRM2,
SSBP2, SSR1, ST6GAL1, STAT3, STAT5A, STAT5B, STEAP1B, STIP1, STON2, STXBP5, SUGP2, SUPT3H, SYNCRIP, SYNGAP1, TAC4, TAF1, TAF2, TAOK1, TAPBP, TBL1XR1, TCERG1, TCP1, TGFB1, TGFBR1, TGFBR3,
TIMP1, TMBIM6, TMEM209, TMEM273, TNFAIP8, TNIK, TNPO1, TNPO3, TOP2A, TOX4, TPI1, TPR, TRAP1, TRAPPC10, TRIM24, TRIM27, TSC22D2, TUBB, TUBB6, TYW1, UBE2E1, UBE2L3, UBR4, USP20, USP45,
VAPA, VAPB, VARS1, VCL, VIM, VKORC1L1, WARS1, WASF2, WDR43, WDR89, XPO1, XPO5, XPR1, XRCC5, YARS1, YES1, YTHDF2, YWHAB, YWHAG, ZDHHC20, ZFC3H1, ZFR, ZYG11A

Set: K562 DANUSERTIB 1ΜM 24H
